Set: CRCGN016_MCF10A.TP53.M_24H:C05
Species: Homo sapiens
Database: Harmonizome dataset Carcinogenome Chemical Perturbation Carcinogenicity Signatures
Description: indirubin 33.33 um perturbation at 24 h in MCF10A.TP53.M (Carcinogenome)
Set type: small molecule perturbation
Association: gene-small molecule perturbation associations by differential expression of gene following small molecule perturbation
Measurement: gene expression by L1000 assay

Increased expression (38):
COMP PPP1R13B CASP2 SNAP25 ACAA1 KLHL9 CADM1 SSR3 ST6GALNAC2 PIK3C2B CYREN EIF4ENIF1 RBBP5 TPRA1 HMOX1 ADRM1 CGRRF1 POT1 TIPARP DEF8 MDM4 PRKRIP1 HILPDA AIRIM FASTKD3
RDH14 WIF1 ATP6V0B PARP12 UNC50 WDR91 HOMER3 SYT1 XPA ACTR3B MKRN1 GINS4 POP7

Decreased expression (24):
PPP2R5E, BASP1, STUB1, MSN, G3BP1, SGK1, PGGHG, CER1, OXA1L, WDR6, IQGAP1, NUCKS1, CDK6, REPS1, COLGALT1, CD207, LMNB1, RHOT2, ANXA2, CCNG1, XPO7, KDM1A, NME4, TNS2
